CPC012 MCF7 6H-BRD-K35004659-10.0
Homo sapiens, Enrichr library LINCS L1000 Chem Pert

Set type: genes differentially expressed after treatment with a drug or compound
Resource: https://clue.io/

Up-regulated or higher (21):
- AMDHD2 (amidohydrolase domain containing 2)
- ATN1 (atrophin 1)
- AASS (aminoadipate-semialdehyde synthase)
- GHR (growth hormone receptor)
- ZNF83 (zinc finger protein 83)
- AP3S2 (adaptor related protein complex 3 subunit sigma 2)
- B4GALT1 (beta-1,4-galactosyltransferase 1)
- ZNF821 (zinc finger protein 821)
- ADH5 (alcohol dehydrogenase 5 (class III), chi polypeptide)
- ABCA4 (ATP binding cassette subfamily A member 4)
- DHDDS (dehydrodolichyl diphosphate synthase subunit)
- AKR1C2 (aldo-keto reductase family 1 member C2)
- ISYNA1 (inositol-3-phosphate synthase 1)
- NKAPD1 (NKAP domain containing 1)
- APBA1 (amyloid beta precursor protein binding family A member 1)
- EPS8L2 (EPS8 signaling adaptor L2)
- PPP1R17 (protein phosphatase 1 regulatory subunit 17)
- GRN (granulin precursor)
- ERAL1 (Era like 12S mitochondrial rRNA chaperone 1)
- APEH (acylaminoacyl-peptide hydrolase)
- BIRC2 (baculoviral IAP repeat containing 2)

Down-regulated or lower (8):
- HROB (homologous recombination factor with OB-fold)
- ARHGAP25 (Rho GTPase activating protein 25)
- BAD (BCL2 associated agonist of cell death)
- RFC2 (replication factor C subunit 2)
- SLC19A4P (solute carrier family 19 member 4, pseudogene)
- DAXX (death domain associated protein)
- MYL9 (myosin light chain 9)
- RPN1 (ribophorin I)
